Organism: Homo sapiens
Source: Enrichr library LINCS L1000 Chem Pert
Set type: genes differentially expressed after treatment with a drug or compound
Resource: https://clue.io/

Up-regulated or higher (151):
AAMDC, ABCF3, ACKR3, ACSL3, AKAP12, ALDOA, ALDOC, AMDHD2, AOPEP, ATF3, ATG2A, ATP2B1, ATP6V0B, ATP6V0D1, ATP6V1C1, ATP6V1D, BAMBI, BEX1, BIRC3, BPGM, BST2, BZW2, C2CD2L, CAP1, CARMIL1,
CCND3, CDH1, CDKN1A, CES1, CHMP1B, CHPT1, CITED2, CLCA1, CSRP1, CSTA, CTH, CYB5A, CYBB, CYP1A1, DACH1, DHCR7, DHRS2, DMXL2, DNAJB1, DNAJC6, EDNRB, EFNB2, FAM117A, FAR2, FGFR4,
G6PD, GAGE3, GBP2, GCLC, GET1, GLO1, GPC3, GREM1, GRN, GRWD1, H1-2, H2AC6, H3C10, H4C8, HCP5, HLA-DQA1, HMGCS1, HPCAL1, ID2, IDI1, IFI27, IFI30, IFI44L, IFI6, IFIT1,
IGKC, INSIG1, ISG15, JUND, LGMN, LGR5, LIPG, LTA4H, MAFB, MAGEA1, MAGEA3, MAGEA4, MAGEA6, MALT1, MAN2B1, MAPKAPK5, MAPRE2, MCOLN1, ME1, MID1, MIR22HG, MLF1, MMP1, MMP12, MNAT1,
MSMO1, MX1, MXI1, NCF2, NEAT1, NEBL, NEDD9, NEU1, NFIL3, NHERF1, NOSIP, OLFM4, OSTM1, PCK1, PEG10, PLA2G15, POLG2, POLR1D, PPP1R11, PRKAR2B, PSAP, RAB11FIP1, RAD9A, REG1A, RETREG1,
RUNX3, SC5D, SELENOP, SEMA6A, SEPHS2, SERPINB1, SERPINE1, SGK1, SKIC2, SLC12A2, SLC19A2, SPOCK2, SQSTM1, STAT1, SULT1C2, TAP1, TFRC, TIMP3, TIPARP, TM7SF2, TNC, TPD52, TPP1, TRIM36, UGT2B17,
WIPI1

Down-regulated or lower (151):
ACSL5, ADI1, ADORA2B, ALCAM, ALDH1A3, AMIGO2, ANK3, ANO1, ANP32E, ANXA1, ANXA7, APOBEC3B, ARHGDIB, AUTS2, AZGP1, BAG3, BIN1, BIRC5, CAPN2, CBR3, CCNB2, CCND1, CD99, CDK2AP1, COL4A5,
COL5A2, COL6A1, COL6A2, COMT, CRTAP, CTDSPL, CX3CR1, CYBRD1, DEK, DKK1, DLG5, DPYSL3, DUSP4, EEF1A2, EPCAM, EPHA3, EPN2, ESR1, FHL2, FOSL1, FOXM1, GABRP, GALNT12, GARRE1, GOLM1,
HDGFL3, HMGA2, HMGB2, HNRNPA3, HOMER3, HOPX, HOXB2, HOXB6, HOXB7, HSPB1, IFI16, IGFBP7, IRAK1, ITGB4, ITGB5, KAT6B, KIF20A, LMNB1, LOXL1, LPAR1, MALL, MAP4K4, MAPK13, MAPKAPK3, MBNL1,
MDK, MLLT11, MLPH, MMP14, MRPL12, MUC16, MUC5B, MYOF, MZT2A, MZT2B, NES, NIBAN1, NMI, NRP1, NT5E, OBSL1, OGFOD3, P4HTM, PCBD1, PCLAF, PDE4A, PDLIM1, PLAU, PLK1, PLPP2,
PMP22, POLE2, PRG2, PRNP, PSD3, RAB25, RAMP1, RANGRF, RCN1, RPS4Y1, RUFY3, S100A2, SCGB2A1, SCUBE2, SERPINA3, SFRP1, SH3BGRL, SH3YL1, SLC16A3, SLC2A10, SLC35F2, SLC43A3, SLC5A3, SORBS2, SORBS3,
SPARC, SPR, SPRY2, STEAP3, SUCLG2, SVIL, TACSTD2, TBC1D9B, TLCD3A, TM4SF1, TNFRSF21, TNNC1, TOP2A, TPBG, TYMS, UBE2C, UFC1, USP13, USP22, VCAN, XBP1, YBX3, ZFP36L1, ZFP36L2, ZNF532,
ZWINT

Gene set: LJP008 PC3 24H-belinostat-10
